Gene set: CPC012 VCAP 24H-t542500-10.0
Species: Homo sapiens
Database: Enrichr library LINCS L1000 Chem Pert
Set type: genes differentially expressed after treatment with a drug or compound
Resource: https://clue.io/

Up-regulated or higher (69):
ABCC5, ADAM17, AGER, AHCYL2, AKR1A1, ANK2, ANKRA2, AQP7, ARHGAP12, ARHGAP22, ARID4B, ASB4, ATAD5, ATP6V0E1, BAHCC1, CCDC6, CD81, CDK5RAP3, CGGBP1, CLCNKB, CLOCK, CNOT7, COCH, CRADD, CRAT,
CTSB, DAP, DCAF11, DCAF8, DGCR6L, DPF2, DYNC1LI1, EPB41L1, EPS15, ERAP1, ETV2, FAM149B1, GDF10, GFI1, GNAT1, ICAM2, IL16, INHBE, INPP5D, IPO9, ISL1, ITGA2B, ITGBL1, KAZN, KCNJ12,
KDELR2, KIRREL1, KRT4, LPGAT1, MPIG6B, MYO1F, NR0B1, OSGIN1, PDE4DIP, PIGH, PKP3, QKI, SNHG20, STK38, STUB1, TMEM255A, TNFRSF11B, TPI1, VWA7

Down-regulated or lower (132):
- GTF3C1 (general transcription factor IIIC subunit 1)
- PVRIG (PVR related immunoglobulin domain containing)
- DHRS2 (dehydrogenase/reductase 2)
- C1GALT1 (core 1 synthase, glycoprotein-N-acetylgalactosamine 3-beta-galactosyltransferase 1)
- FEN1 (flap structure-specific endonuclease 1)
- AOX1 (aldehyde oxidase 1)
- C1orf56 (chromosome 1 open reading frame 56)
- FGFR2 (fibroblast growth factor receptor 2)
- CNOT4 (CCR4-NOT transcription complex subunit 4)
- PLCB3 (phospholipase C beta 3)
- NR2E3 (nuclear receptor subfamily 2 group E member 3)
- AIPL1 (AIP like 1 HSP90 co-chaperone)
- AFF1 (ALF transcription elongation factor 1)
- HILPDA (hypoxia inducible lipid droplet associated)
- LHX1 (LIM homeobox 1)
- ZNF862 (zinc finger protein 862)
- CSNK2A2 (casein kinase 2 alpha 2)
- IGFBP1 (insulin like growth factor binding protein 1)
- PSMC6 (proteasome 26S subunit, ATPase 6)
- CDK7 (cyclin dependent kinase 7)
- ACTN2 (actinin alpha 2)
- HTR2C (5-hydroxytryptamine receptor 2C)
- CHD9 (chromodomain helicase DNA binding protein 9)
- PRKACA (protein kinase cAMP-activated catalytic subunit alpha)
- AGGF1 (angiogenic factor with G-patch and FHA domains 1)
- CRIPT (CXXC repeat containing interactor of PDZ3 domain)
- EAF2 (ELL associated factor 2)
- FAM120A (family with sequence similarity 120 member A)
- CETN3 (centrin 3)
- BRWD1 (bromodomain and WD repeat domain containing 1)
- COL8A1 (collagen type VIII alpha 1 chain)
- SLC25A46 (solute carrier family 25 member 46)
- FBXL6 (F-box and leucine rich repeat protein 6)
- GRB10 (growth factor receptor bound protein 10)
- METRN (meteorin, glial cell differentiation regulator)
- GOLPH3L (golgi phosphoprotein 3 like)
- CENPC (centromere protein C)
- IGF2R (insulin like growth factor 2 receptor)
- GTF2F2 (general transcription factor IIF subunit 2)
- E2F1 (E2F transcription factor 1)
- CPNE3 (copine 3)
- EML3 (EMAP like 3)
- CTNND1 (catenin delta 1)
- DNAJC4 (DnaJ heat shock protein family (Hsp40) member C4)
- SENP6 (SUMO specific peptidase 6)
- C2CD2 (C2 calcium dependent domain containing 2)
- ACTR5 (actin related protein 5)
- ACSL5 (acyl-CoA synthetase long chain family member 5)
- CLTB (clathrin light chain B)
- PRB1 (proline rich protein BstNI subfamily 1)
- GRIA3 (glutamate ionotropic receptor AMPA type subunit 3)
- PSME1 (proteasome activator subunit 1)
- DYNC2LI1 (dynein cytoplasmic 2 light intermediate chain 1)
- ARL4C (ARF like GTPase 4C)
- HECW1 (HECT, C2 and WW domain containing E3 ubiquitin protein ligase 1)
- BLK (BLK proto-oncogene, Src family tyrosine kinase)
- P4HA2 (prolyl 4-hydroxylase subunit alpha 2)
- ADORA3 (adenosine A3 receptor)
- CD4 (CD4 molecule)
- TARBP1 (tRNA guanosine 2 -O-methyltransferase TARBP1)
- ACSL3 (acyl-CoA synthetase long chain family member 3)
- EVPL (envoplakin)
- ZNF83 (zinc finger protein 83)
- DCAF7 (DDB1 and CUL4 associated factor 7)
- ZKSCAN5 (zinc finger with KRAB and SCAN domains 5)
- EIF1 (eukaryotic translation initiation factor 1)
- DNAH17 (dynein axonemal heavy chain 17)
- IGHM (immunoglobulin heavy constant mu)
- ESR2 (estrogen receptor 2)
- CMA1 (chymase 1)
- CYP2A7P1 (cytochrome P450 family 2 subfamily A member 7 pseudogene 1)
- ZSCAN18 (zinc finger and SCAN domain containing 18)
- CRYGC (crystallin gamma C)
- DNASE1 (deoxyribonuclease 1)
- CNGB1 (cyclic nucleotide gated channel subunit beta 1)
- ANKRD36BP2 (ankyrin repeat domain 36B pseudogene 2)
- MYO10 (myosin X)
- GLOD4 (glyoxalase domain containing 4)
- CADM4 (cell adhesion molecule 4)
- ADGRE5 (adhesion G protein-coupled receptor E5)
- NIBAN1 (niban apoptosis regulator 1)
- SPTAN1 (spectrin alpha, non-erythrocytic 1)
- ITGA7 (integrin subunit alpha 7)
- TLE1 (TLE family member 1, transcriptional corepressor)
- CPSF7 (cleavage and polyadenylation specific factor 7)
- ERBB2 (erb-b2 receptor tyrosine kinase 2)
- DECR2 (2,4-dienoyl-CoA reductase 2)
- KDM5A (lysine demethylase 5A)
- HFE (homeostatic iron regulator)
- MYL9 (myosin light chain 9)
- DPYD (dihydropyrimidine dehydrogenase)
- IL27RA (interleukin 27 receptor subunit alpha)
- ERLIN1 (ER lipid raft associated 1)
- IKBKB (inhibitor of nuclear factor kappa B kinase subunit beta)
- BAD (BCL2 associated agonist of cell death)
- IDS (iduronate 2-sulfatase)
- ABCA6 (ATP binding cassette subfamily A member 6)
- C8A (complement C8 alpha chain)
- C3orf36 (chromosome 3 putative open reading frame 36)
- EXOC7 (exocyst complex component 7)
- ZNF821 (zinc finger protein 821)
- HACD3 (3-hydroxyacyl-CoA dehydratase 3)
- ETNK2 (ethanolamine kinase 2)
- DPY19L2P2 (DPY19L2 pseudogene 2)
- ODR4 (odr-4 GPCR localization factor homolog)
- CMPK1 (cytidine/uridine monophosphate kinase 1)
- SEL1L3 (SEL1L family member 3)
- DDX5 (DEAD-box helicase 5)
- CNOT6 (CCR4-NOT transcription complex subunit 6)
- ZNF91 (zinc finger protein 91)
- ASIC3 (acid sensing ion channel subunit 3)
- ADAMTS6 (ADAM metallopeptidase with thrombospondin type 1 motif 6)
- ZMYM2 (zinc finger MYM-type containing 2)
- DCTN1 (dynactin subunit 1)
- NOP14-AS1 (NOP14 antisense RNA 1)
- DDX43 (DEAD-box helicase 43)
- CARTPT (CART prepropeptide)
- FBN2 (fibrillin 2)
- SNCA (synuclein alpha)
- IMPG1 (interphotoreceptor matrix proteoglycan 1)
- RPL39L (ribosomal protein L39 like)
- APOE (apolipoprotein E)
- CCN1 (cellular communication network factor 1)
- SLC35F2 (solute carrier family 35 member F2)
- KNOP1 (lysine rich nucleolar protein 1)
- CYLD (CYLD lysine 63 deubiquitinase)
- AGBL3 (AGBL carboxypeptidase 3)
- IDUA (alpha-L-iduronidase)
- CORO1A (coronin 1A)
- ALG8 (ALG8 alpha-1,3-glucosyltransferase)
- HGF (hepatocyte growth factor)
- NRG1 (neuregulin 1)
